EHF OE A549 HUMAN GSE63397 RNASEQ UP
Homo sapiens, ChEA3 benchmark signatures

Content: genes that go up after a single transcription factor is knocked out, knocked down or overexpressed (GEO study)

Genes (307):
ABCC1, ABCC2, ABCC3, ABHD4, ACLY, ACSL4, AGR2, AKAP17A, AKR1B1, AKR1B10, AKR1C3, ALDH2, ALDH3A1, ANKRD11, ANO6, ANXA2, ANXA4, AP2B1, AP3D1, APP, ARF3, ASAP1, ASPH, ASS1, ATF4,
ATP1B1, ATP5MC1, ATP6AP1, ATXN2L, BCAP31, BLTP2, C1R, C1S, C3, C5, CALM3, CAPNS1, CCL5, CD46, CD63, CD99, CDC25B, CEMIP, CES1, CFH, CFL1, CKAP4, CLDN1, CNTN1, COLGALT1,
COTL1, CP, CRELD2, CRTAP, CSRP1, CTBP2, CTDNEP1, CTNNA1, CTTN, CXCL5, CYB5B, DAPK1, DDX3Y, DDX5, DSG2, DSP, DUSP4, DYNC1H1, EDEM1, EEF1A1P5, EEF1G, EIF3CL, EIF4A1, EIF5A, EMC10,
EPHA2, EXOC7, FA2H, FADS2, FAT1, FGA, FGB, FGG, FKBP10, FKBP4, FLNA, FLNB, FN1, FOSL2, FTL, FURIN, FXYD5, GANAB, GAPDH, GCNT3, GDI1, GLS2, GPX2, GRAMD1B, GRB10,
GRINA, HECTD4, HERPUD1, HIP1, HMGA1, HNRNPA2B1, HNRNPC, HNRNPF, HSP90AA1, HSP90AB1, HSP90B1, HSPA5, HSPA8, HSPD1, HSPG2, HYOU1, IDS, IGDCC4, IGF2R, IGFBP1, IGFBP3, ITGA3, ITGB4, ITM2C, ITPRIP,
KDELR1, KMT2D, KPNB1, LAMC2, LASP1, LDHA, LDHB, LDLR, LENG8, LGALS3BP, LRP10, LRP6, LRP8, LRRC59, LRRK1, LTBR, MAFG, MAGT1, MANF, MBOAT7, MCL1, MLF2, MPRIP, MSN, MSTO1,
MT-CO1, MT-CO3, MT-CYB, MT-ND1, MT-ND4, MT-ND4L, MTATP6P1, MTRNR2L1, MTRNR2L10, MTRNR2L12, MTRNR2L6, MTRNR2L8, MUC13, MUC5AC, MUC5B, MYH9, NCOA3, NCOA6, NEDD4, NEDD8, NF1, NFE2L1, NOMO1, NOMO3, NONO,
NPC1, NT5C2, NUP210, OGT, OS9, OSGIN1, OSMR, P4HB, PABPC1, PAICS, PAPSS2, PDIA4, PFN1, PGK1, PITPNA, PKM, PLAU, PLCG2, PLCXD1, PLOD1, PLP2, POLR1G, PPIA, PPIB, PRDX1,
PRKCA, PRMT1, PRPF8, PSMD11, PTGES3, PTGS2, PTMS, PVR, PXDN, PYCR1, QSOX1, RAB10, RDH10, RGPD6, RIMKLB, RNASE1, RNASE4, RNF213, RPL11, RPL13A, RPL23A, RPL26, RPL4, RPL41, RPL6,
RPLP0, RPN1, RPN2, RPS11, RPS24, RPS3, RPS4Y1, RPS5, RPSA, RRBP1, S100A11, SCAF11, SCARB1, SEC13, SEC61A1, SEL1L, SERP1, SHC1, SHMT2, SLC1A5, SLC23A2, SLC2A3, SLC38A10, SLC39A7, SLC4A11,
SLC4A2, SLC6A6, SLC7A2, SLC7A5, SLC7A7, SLPI, SMCR8, SMG5, SMN2, SPTBN1, SQSTM1, SRPRA, SRRM2, SRXN1, SSR3, SSR4, STAT3, STC1, STIP1, SURF4, SYNGR2, SYVN1, TFE3, TFRC, TGFBR2,
TGM2, TM9SF1, TM9SF3, TMBIM6, TNFAIP2, TNFRSF10B, TNFRSF1A, TOP1, TPBG, TPI1, TPM1, TRIB3, TRIM25, TSPAN3, TUBA1C, TXLNGY, TXNDC5, TXNRD1, UBA1, UBE2V1, UBR4, UCHL1, UGDH, UGT1A9, USB1,
VCP, WARS1, WBP2, WDR74, YBX1, YWHAG, ZFHX3
